Reaction polymerase chain sequence time, PMC5304996 (Table10)
Homo sapiens, Enrichr library Table Mining of CRISPR Studies

Study: PMC5304996
Set type: hits from tables of published CRISPR screens

Genes (9):
ABCB1 GAPDH MAPK1 MAP2K2 MAP2K1 ABCC1 IQGAP1 MAPK3 EGFR
